# Imiquimod (hydrochloride)_Panc 03.27

Organism: Homo sapiens
Source: Harmonizome dataset Tahoe Therapeutics Tahoe 100M Perturbation Atlas
Set type: drug perturbation
Association: gene-drug perturbation associations by differential expression of gene following drug perturbation
Measurement: gene expression by RNA-seq

Imiquimod (hydrochloride) perturbation in Panc 03.27 cell line (Tahoe Therapeutics)

Increased expression (100):
HSP90AB1, MACF1, SMAD3, HNRNPH1, ARRDC3, ERO1A, EEF2, NAV2, RACK1, KRT17, CALR, MUC4, B4GALT5, MAP4K4, TNIP1, PTMA, C3, ABTB2, TGM2, KRT18, G0S2, HIF1A, RPL23, MKI67, FAM3C,
OGA, MYH9, HLA-B, TNFAIP2, UBC, FLNA, DDIT4, WAC, AFDN, PICALM, ITGB1, RPL3, KRT7, FHIP1A, EIF4A2, MARCHF6, RIOK3, CTNND1, NCKAP1, ATP13A3, STK24, USP9X, VEGFA, BRD4, FXR1,
CUL3, EEF1A1, PACSIN2, PLEC, PCBP2, UGCG, NRIP1, FMNL2, KDM6A, HLA-A, EIF4G2, FLNB, ACTN4, ELF2, NACA, RPL4, TRIO, KLC1, SLMAP, ELF3, ETS1, ANKRD11, NPM1, EIF3E, HNRNPA1,
TPM4, LAMC2, MYO5B, HNRNPDL, HIVEP2, ANXA11, TACSTD2, MYL6, EIF4G1, AHNAK, PPFIA1, ACSL3, TPM3, CASC3, TAX1BP1, TPI1, VAPA, AKT3, DYNC1H1, KDM3A, TAF15, CAP1, DYRK1A, SRRM1, PHC3

Decreased expression (100):
LMO7, GAPDH, EMP1, DLG1, ANXA2, ZSWIM6, LOC102724023, ZBTB20, EZR, ASPH, INPP4B, LAMA4, GOLGB1, PABPC1, CD2AP, ANXA1, FOS, F3, RASAL2, CD55, EHBP1, PARP14, DSG2, PHLDB2, ERC2,
SEMA3A, RAD51B, DPYD, SGMS2, PLSCR1, EGR1, FUT8, ASH1L, PATJ, MT2A, BPTF, MYO1E, ATF3, GBE1, MEF2A, ITGA2, MX1, MORF4L2, TXNRD1, JMJD1C, MAP3K13, S100A6, PDLIM5, HERC4, FBXO11,
INTS6, NF1, DDX60, RSRC1, DDX60L, ACTG1, ALCAM, SEC31A, RSAD2, BRAF, EFNA5, DLC1, MINDY2, ZCCHC7, MAML2, MX2, ERC1, TJP1, YBX3, NEDD9, HMGA2, GNAS, C6orf62, ASAP1, KDM2A,
MYOF, PHF3, EGFR, HSP90B1, CRIM1, SUCLG2, N4BP2L2, RIGI, TMEM87A, VPS13B, CBX3, BLZF1, FBXL17, COPB1, GMDS, MYADM, ANKIB1, ADAM10, SERPINB2, IMMP2L, TMSB10, NRP1, LIMCH1, HDAC9, HMGB1
